Gene list: CPC009 VCAP 24H-BRD-K18726304-10.0
Species: Homo sapiens
Database: Enrichr library LINCS L1000 Chem Pert
Set type: genes differentially expressed after treatment with a drug or compound
Resource: https://clue.io/

Up-regulated or higher (136):
- ABCC8 (ATP binding cassette subfamily C member 8)
- ACTB (actin beta)
- ADAMTS7 (ADAM metallopeptidase with thrombospondin type 1 motif 7)
- ADRB3 (adrenoceptor beta 3)
- AICDA (activation induced cytidine deaminase)
- AKT1 (AKT serine/threonine kinase 1)
- ALOX5AP (arachidonate 5-lipoxygenase activating protein)
- ALPK3 (alpha kinase 3)
- APLNR (apelin receptor)
- APOBEC3G (apolipoprotein B mRNA editing enzyme catalytic subunit 3G)
- APOE (apolipoprotein E)
- ARHGEF3 (Rho guanine nucleotide exchange factor 3)
- ARID5B (AT-rich interaction domain 5B)
- ARPP19 (cAMP regulated phosphoprotein 19)
- ASB4 (ankyrin repeat and SOCS box containing 4)
- ASIC2 (acid sensing ion channel subunit 2)
- AVEN (apoptosis and caspase activation inhibitor)
- B9D2 (B9 domain containing 2)
- BAG4 (BAG cochaperone 4)
- BCAP29 (B cell receptor associated protein 29)
- BCLAF1 (BCL2 associated transcription factor 1)
- BMP3 (bone morphogenetic protein 3)
- C2orf68 (chromosome 2 open reading frame 68)
- C2orf72 (chromosome 2 open reading frame 72)
- CACNB2 (calcium voltage-gated channel auxiliary subunit beta 2)
- CACTIN (cactin, spliceosome C complex subunit)
- CALM1 (calmodulin 1)
- CALU (calumenin)
- CAPRIN1 (cell cycle associated protein 1)
- CASP10 (caspase 10)
- CASP6 (caspase 6)
- CAT (catalase)
- CCDC144A (coiled-coil domain containing 144A)
- CCDC91 (coiled-coil domain containing 91)
- CCL5 (C-C motif chemokine ligand 5)
- CCNA2 (cyclin A2)
- CD40 (CD40 molecule)
- CDKN2D (cyclin dependent kinase inhibitor 2D)
- CEP104 (centrosomal protein 104)
- CHMP1B (charged multivesicular body protein 1B)
- CHRNA4 (cholinergic receptor nicotinic alpha 4 subunit)
- CLDN8 (claudin 8)
- COPZ2 (coat protein complex I subunit zeta 2)
- COX7A2 (cytochrome c oxidase subunit 7A2)
- CST8 (cystatin 8)
- DACT1 (dishevelled binding antagonist of beta catenin 1)
- DAG1 (dystroglycan 1)
- DCLK1 (doublecortin like kinase 1)
- DDB2 (damage specific DNA binding protein 2)
- DHRS12 (dehydrogenase/reductase 12)
- DNAJC9 (DnaJ heat shock protein family (Hsp40) member C9)
- DSC3 (desmocollin 3)
- DYNC1LI2 (dynein cytoplasmic 1 light intermediate chain 2)
- EDEM3 (ER degradation enhancing alpha-mannosidase like protein 3)
- EFCAB11 (EF-hand calcium binding domain 11)
- EFR3B (EFR3 homolog B)
- EPAS1 (endothelial PAS domain protein 1)
- EPS8 (EGFR pathway substrate 8, signaling adaptor)
- ERC2 (ELKS/RAB6-interacting/CAST family member 2)
- FAM53B (family with sequence similarity 53 member B)
- FEZ2 (fasciculation and elongation protein zeta 2)
- FOXI1 (forkhead box I1)
- GNAI3 (G protein subunit alpha i3)
- GPER1 (G protein-coupled estrogen receptor 1)
- GRIK1 (glutamate ionotropic receptor kainate type subunit 1)
- GRIP2 (glutamate receptor interacting protein 2)
- GTF2E2 (general transcription factor IIE subunit 2)
- HAVCR1 (hepatitis A virus cellular receptor 1)
- HNF4A (hepatocyte nuclear factor 4 alpha)
- ICAM3 (intercellular adhesion molecule 3)
- IQGAP1 (IQ motif containing GTPase activating protein 1)
- KAT8 (lysine acetyltransferase 8)
- LAMP2 (lysosome associated membrane protein 2)
- LILRB3 (leukocyte immunoglobulin like receptor B3)
- LIMK2 (LIM domain kinase 2)
- MAPKBP1 (mitogen-activated protein kinase binding protein 1)
- MELK (maternal embryonic leucine zipper kinase)
- MLLT11 (MLLT11 transcription factor 7 cofactor)
- MSX1 (msh homeobox 1)
- MYLK (myosin light chain kinase)
- NCK2 (NCK adaptor protein 2)
- NFKBIA (NFKB inhibitor alpha)
- NPBWR2 (neuropeptides B and W receptor 2)
- NQO2 (N-ribosyldihydronicotinamide:quinone dehydrogenase 2)
- NRF1 (nuclear respiratory factor 1)
- NRP1 (neuropilin 1)
- NRSN2 (neurensin 2)
- NRTN (neurturin)
- NUDT7 (nudix hydrolase 7)
- OR10J1 (olfactory receptor family 10 subfamily J member 1)
- PAK4 (p21 (RAC1) activated kinase 4)
- PIGB (phosphatidylinositol glycan anchor biosynthesis class B)
- PKP3 (plakophilin 3)
- PLP1 (proteolipid protein 1)
- PLS1 (plastin 1)
- PLS3 (plastin 3)
- PLXDC1 (plexin domain containing 1)
- PLXNA1 (plexin A1)
- PLXNB1 (plexin B1)
- PMM2 (phosphomannomutase 2)
- PODXL (podocalyxin like)
- POLR3F (RNA polymerase III subunit F)
- POP5 (POP5 ribonuclease P/MRP subunit)
- PPARG (peroxisome proliferator activated receptor gamma)
- PPIL2 (peptidylprolyl isomerase like 2)
- PTPRF (protein tyrosine phosphatase receptor type F)
- RAD50 (RAD50 double strand break repair protein)
- RENBP (renin binding protein)
- RFPL2 (ret finger protein like 2)
- RGS5 (regulator of G protein signaling 5)
- RNASEH2A (ribonuclease H2 subunit A)
- RPL18 (ribosomal protein L18)
- RPL31 (ribosomal protein L31)
- RTF2 (replication termination factor 2)
- SIKE1 (suppressor of IKBKE 1)
- SLC22A1 (solute carrier family 22 member 1)
- SLC30A10 (solute carrier family 30 member 10)
- SLC35E2A (solute carrier family 35 member E2A (pseudogene))
- SLC38A7 (solute carrier family 38 member 7)
- SLC3A2 (solute carrier family 3 member 2)
- SNAPC3 (small nuclear RNA activating complex polypeptide 3)
- SOX11 (SRY-box transcription factor 11)
- SPACA9 (sperm acrosome associated 9)
- SPN (sialophorin)
- SPPL2B (signal peptide peptidase like 2B)
- SQLE (squalene epoxidase)
- SRPK3 (SRSF protein kinase 3)
- SSTR3 (somatostatin receptor 3)
- ST8SIA3 (ST8 alpha-N-acetyl-neuraminide alpha-2,8-sialyltransferase 3)
- TP53 (tumor protein p53)
- TRIM13 (tripartite motif containing 13)
- TWF2 (twinfilin actin binding protein 2)
- UTP25 (UTP25 small subunit processome component)
- WASHC3 (WASH complex subunit 3)
- ZMIZ1 (zinc finger MIZ-type containing 1)
- ZNF407 (zinc finger protein 407)

Down-regulated or lower (99):
KCND2, DCUN1D2, GART, ADRB2, H2BC8, CDK2, ANGPT2, VIPAS39, HNRNPL, TENT4A, ZNF586, SLC19A3, ATP2C1, TPD52L2, ALCAM, COPB2, FCGR2C, LINC01565, B4GALT4, CASP2, TNIP1, CDKN1A, HGF, COASY, DPP6,
CTTN, AGK, B4GALT7, GNA11, IRF5, ME2, IHH, JADE2, ZMYM2, EXTL1, BLVRA, BAZ2A, WNT6, PSMG1, YRDC, CYP3A4, GABRQ, ATP5F1C, UBE3B, CNTN2, HAUS6, GPR161, CBFA2T2, NPAS2, CYP1A1,
BAHCC1, DNAJC9, CEP290, CYLD, RBM6, CASP3, INAVA, STAT5B, TLR4, GH1, LRRC41, EFCAB14, ATG2B, ANXA2P3, IGFALS, CLK4, PSG3, APOOL, GZMA, TAF6, AMH, DLGAP1, OLFML2B, FNBP1, CABIN1,
RPL39L, WDR83OS, AMD1, FLNB, CARHSP1, ICA1, ADGRE3, ZNF10, ARPC3, CPNE6, ATP5PO, ADAM5, UBE3C, H2AC6, SMNDC1, CADM3, ACSL5, CLINT1, DCAF6, BBIP1, NRIP1, SLF2, EDA, RXYLT1
